# Expression In Expanded CAG Repeats Vs Control ESCs After 4D Of Neuronal Differentiation GSE9760

Organism: Homo sapiens
Source: Enrichr library HDSigDB Human 2021
Set type: gene signatures collected for Huntington's disease research
Resource: https://www.hdinhd.org/

Genes (1777):
ST3GAL6, H2BC21, PYCR1, CPNE3, IL17RD, MMD, STEAP1, BHLHE22, PCDHA8, CELF4, PHKA1, ATP8A1, TGFB2, RDH10, TPH1, SPTBN1, CBX4, H2BC11, HABP4, RPS20, FOXO1, TLR2, HCK, ELAVL4, RAB1A,
VCAM1, MARVELD2, RASGRP3, CDKN1C, CD83, BCHE, SPRED2, SLC12A4, KCNA5, FGFBP3, NXF1, ACSL6, RGS20, NEK1, DCAF12L1, SLC40A1, FLRT3, DSP, CENPV, PTGER4, MTG1, PPP1R13B, CNTFR, SHC3, NTPCR,
CAPSL, ATP4A, SPARC, ATF3, PARM1, TLK2, FLT1, TMEM238, BAZ2B, FOXC1, CCDC85A, FBLN7, LONRF3, MAPK4, PCDHB14, ZSCAN10, PROKR1, SLTM, KDM5C, DGKD, BTG1, ST14, HACD1, S100A6, NCEH1,
FEZF2, NTF4, TTLL7, LMO1, TMA16, SLC27A2, ZNF365, ACP3, MFSD2B, PCDHA9, EGLN3, SOX9, MED26, FAM181B, PLXNA2, ODC1, PDPR, RAB3C, GRHL3, CHCHD10, HACD4, APOD, DVL2, TMEM8B, CALCA,
KATNAL2, VWC2, CYP26B1, COLEC12, RNF157, NTN4, PCDHA11, SMAGP, NUDT7, MYL12B, ROBO3, TAF1D, PRKY, CYB5R1, MFAP3L, CRABP2, MAP1B, CEP41, GGNBP2, SPINT1, TCEAL9, TRIM6, HBEGF, PTPN14, C2CD3,
FRAT2, IGSF21, PTAR1, PSME4, NAA15, PFKL, DCTD, PPDPF, IMPACT, NODAL, FYRD1, ARC, SLITRK1, BCL2, NET1, HLA-DQA2, NAP1L5, DDX3X, EYA4, HSPG2, KIRREL3, RUFY2, KDM5A, TNNC1, RADIL,
STAT5B, RAI2, CRIPTO3, TUBB2A, FBLN2, HDAC9, NR4A2, GCDH, LAMA1, ABHD5, LY75, SLCO3A1, ZMYND11, PHF10, GOT1L1, ANKRA2, EHBP1, ERBB3, PRDM16, ZNF878, LDHA, PRDM1, DNMT3L, CDC42EP1, APPBP2,
DCC, LY6H, PUM1, H2BC10, ADAMTS15, EBF1, PFKFB3, IBTK, QKI, IGFBPL1, LMLN, PPIL6, PDGFA, ARGLU1, TMEM88, GSTT2, BRD3OS, ZDBF2, PDZD2, CDKN2B, ADK, FKBP7, H2BC7, PHF12, PELI1,
SALL4, WAC, SMARCC1, ACTA2, EN2, UNC119, PLA1A, NECTIN2, DNM2, POLB, MAB21L1, LRRTM3, CLDN6, TANC1, EHHADH, HSPB8, EZR, WDPCP, ANK2, DUSP9, MAFF, ARAP2, ANKFY1, ZNF286A, GLRX,
PLAGL1, KIF3A, SEMA3A, IRX3, TRIM37, ZNF507, SYNJ2, CEP57L1, BEX3, CCDC40, PBRM1, GABBR1, NFIB, GGCX, TCF12, KCNJ3, PDPN, CHD2, RBP4, GABRB2, JPH4, ANXA7, PDLIM1, PTX3, THNSL2,
ESYT1, GSTM2, VWA5A, GAS2L3, TMEM63B, EXOC3L4, LRRC3, PDLIM2, DMRT3, UTY, GAS1, MKRN1, DISP1, MECOM, SLC1A4, IER3, RASSF2, TFCP2L1, SEMA3E, MORC1, KNSTRN, TCIM, FTO, APOOL, NR4A3,
RFC1, NABP1, WASF3, H2BC8, DNAJA2, VRTN, GPM6B, TRIM9, GALNT3, MYCBPAP, EID1, SNAI2, PRPF40A, ZNF750, SGIP1, KLF3, PRPF38A, PCDHA1, H2BC6, RPS6KA5, LDHB, ALDH1L2, AHR, ADGRB3, RBMS1,
NHLH2, SCAI, TNRC6C, APELA, GPC4, KIF5C, RBMX, ALDOA, EIF2S3B, KLHL14, EPCAM, ACTG2, CA13, TENM2, DEPDC5, GEMIN5, ALKBH8, MAPT, EGFR, PTPRN2, SESN2, MYH7, WDR62, VGF, CCN1,
TEX26, CLIP1, PXDC1, UTP11, FST, SMOC1, GNG2, TUBGCP2, AXIN2, TMEM33, PIK3CB, ZFX, GBX2, TLN1, AMOTL2, PEX1, GP1BB, ARL13B, PACC1, PRPH, ORAI3, PDP1, IKZF1, INCA1, FBLIM1,
SALL3, ADGRG6, EPHA4, CBX1, ILK, LGALSL, NSD3, PDS5A, THOC2, CDH13, PPP1R17, KMT2E, IRF2BP2, SETD7, EDNRB, APOE, COL5A1, CASS4, NKTR, DMRTA1, ARPC5, RAB11FIP1, PRR5, TMEM150C, CDKL2,
GALNT7, IKBKB, CLDN9, HSPB1, GDPD1, GBP3, ZC3H13, ROR1, ACSS2, MAPKAPK3, INO80E, TEC, WNT7B, PRKAR2B, HM13, GBF1, RPL39L, GNG7, IQGAP1, WSCD1, SEPTIN5, PFKP, COBL, PAFAH1B2, EXOC6B,
TPI1, MEIS1, FAM13C, CCDC93, SPG11, SHC1, PKP2, ENO4, PTPRZ1, RGS9BP, NXF3, KCNMA1, REXO1, NOTCH2, ABCB1, KCNK6, HNRNPA1, PCDHA10, AFF1, TMEM175, LHFPL6, FOS, DOCK5, GPT2, DDB2,
LRRN4, SPRY1, SCHIP1, H2AX, PRKX, UBR5, NUAK1, SLC20A1, KBTBD3, ADRB2, RARG, LONRF2, AP1S3, ESRP1, DDN, SNX5, P4HA1, SHPRH, DNER, MYO1C, TMTC2, ZMAT1, DNAAF10, MIR22HG, INTS6L,
PCDHB2, SEMA3C, JAM2, PAPPA, WNT5B, MYL12A, DACH2, MIA3, RNF17, ARL8A, CPD, YKT6, SPINK1, EMX2, GPRC5C, ZNF407, DDX19B, ADCY7, PEX6, PRKG2, PEAK1, OTUD7B, POGZ, SPOCK3, SHROOM2,
CNOT7, ACTA1, ARHGAP28, GRB10, TVP23A, PID1, RPTOR, OSBPL5, LAMC2, DAB2, IL17D, RBM3, CD151, PODXL, MAPK10, MAGI2, JCAD, OPRL1, NIBAN2, MDFIC, SOSTDC1, ADGRA2, FGF4, MALAT1, DTNA,
TNFRSF19, HMGXB4, PCDHB3, SRGN, BDNF, LGALS3, SP4, YDJC, CLDN7, TPM2, EVA1B, MAF, GATA3, IGFBP2, ZNF879, ARHGAP24, OTX2, SHISA9, ABTB2, BTG3, LRRK2, F2RL1, RHOBTB3, CFAP97, FOXD4L5,
ZC3H6, JAK2, SACK1H, SOX17, RB1, PDLIM3, MIR9-2HG, MCC, ULBP2, THY1, ALX3, FZD7, NID2, DMTN, ZNF426, SYT1, DHCR24, PERP, CFLAR, TIMP3, IGFBP4, HS6ST1, PTPN6, CKMT1B, NR2F1,
SLC22A5, MAMDC2, WNK1, ATP2A2, LIN28A, PTK2, PRKG1, SELENOP, TCF7L1, NT5C3B, PRAG1, LNPK, LRRC27, WNT8A, PTRH2, TNFAIP2, NFKBID, RUFY3, ST8SIA4, NFE2L2, SIRPG, MS4A4E, ENO2, TMCC3, LCORL,
CPNE5, PRMT9, NANOGP8, CABP7, SRGAP3, KIF13A, KRT8, BRD8, PYCARD, HUNK, H3C13, NPPB, LBH, ZC3H15, OTX1, MYH7B, KCND1, BBX, WNT1, SIRPB1, NEDD4, LARP7, SRPK2, FRZB, TENM4,
PCDHB13, NEIL3, DENND2C, CA3, SRF, KIFC2, KLHL21, AKR1B10, RMDN1, PHOX2B, MATN2, DDX46, TRIML1, ABCF1, KLF9, FAM43A, CABLES1, CBX2, SPDYA, NCOR1, NFIA, CHRNB1, ZNF454, EIF4EBP3, NLK,
TGFBR1, EPHA3, EEPD1, TNRC18, HPGD, SPAG9, HEPH, CEND1, BORCS6, LOXL2, IRF6, DEPTOR, CYRIA, DOCK7, ANKHD1, YY1AP1, GBP1, ENPP2, SOX2-OT, GMPS, LYPD6, TMEM163, B3GALNT1, ROBO1, CCND2,
FOXD4L6, MAOA, SLCO1A2, PCDHB5, FYTTD1, PWWP2A, LAMB1, LGALS1, UTF1, TTPA, PTCHD1, LASP1, SCN1A, RIPK4, LPGAT1, ADAMTS5, COPG2, ANXA5, TPD52L1, KANSL1, L1TD1, MAP2, XPR1, CGAS, DPPA2,
MTTP, ZC3H11B, SRRM1, KDM6A, AFTPH, STMN2, ID3, PPP1R3B, GLRB, ATXN1, PRSS23, TINAGL1, AP1M2, ST18, RIPPLY3, C1D, TBC1D4, APCDD1, RSPO2, POU5F1, NCAPD3, IFITM3, RBPMS2, TSPO, PDCD2L,
STX8, IGFBP5, TGFB1I1, LPIN1, TRIM35, SCUBE2, UNC5C, CSF1, NAT9, ANKRD12, FLNC, PPCS, AHDC1, ATL1, CGNL1, PCDH17, LRP2, SUSD6, CHKA, SHE, ASPM, SLC66A3, RIPK2, RRBP1, SYT13,
FBXW2, ELAVL1, LRRC23, CLSPN, HOMER2, LAMC1, EDDM13, SGMS2, PRKD3, ZIC3, VPS35, PHLDA3, OLIG3, RBFOX3, OBI1, PIMREG, EN1, CHRDL1, PDK1, CNNM1, SLC5A5, WNT5A, HMMR, PCDHA7, IL3RA,
SOX11, AFAP1L2, FGF8, FCGBP, SPX, ZFAT, RBM24, CNN1, ATG4C, RSPO3, PSMA8, RBM5, ELF2, MFSD11, NEK7, EDARADD, SGCE, TMBIM1, KCNQ1OT1, AKAP12, SEMA6A, SRSF7, RO60, LAD1, PDGFB,
TCP11X2, ACTN4, SAMD4A, PCF11, KIF5B, GBP2, LRIG3, ZBTB16, L3MBTL3, SETX, PCSK1, DST, ZNF292, RICTOR, PPP3R1, DYSF, HOPX, FAM151B, PDCD10, GCA, IGDCC4, SMC6, SENP7, ALG6, FAM204A,
PBX4, MYOF, CALCOCO1, CDH1, HHIP, PGM1, RLN1, F11R, USP34, HUS1, CDK6, SLC35D3, LPL, GADD45A, S100A10, TRH, ADCYAP1R1, WDR38, PIK3R5, PIM3, SLC2A14, DANCR, ZNF780A, MID1IP1, DPYSL4,
FOXP2, DNAJB4, CP, IFIT2, ARFGAP3, EIF4EBP2, PRMT8, GADD45B, DNMT3B, GRHL2, MT1X, NALCN, MYADM, NID1, AP1AR, HJURP, MTMR11, BCAR1, RUFY1, CALB2, ELDR, PIGN, SHROOM3, EIF2S3, SORCS1,
CDADC1, GPSM2, DSE, RAD23B, TMEM178B, HOOK3, STUM, MIS18BP1, RASGRP2, PMAIP1, XKR6, DDHD1, MYL4, KAT7, ADAMTS3, DZIP3, ATRX, CAMK1G, ARSK, JUN, NETO1, PCDHAC1, POLR1A, ZFP36, PABPC4L,
PANK1, AMOT, FBXW11, CHST2, SLC12A5, KDM5D, FBXO2, PANTR1, LEFTY2, PLCD1, RBKS, NTRK3, PLA2G1B, PIM2, PDLIM5, TXLNB, MBTPS1, PPIG, SYCP3, ITIH5, FNIP1, GNB4, CNPY1, ANO4, CDON,
ETS1, MED1, ZNF800, FRAT1, FOXD4L4, NEFM, ID4, CRIPTO, ICAM1, TRAM1L1, YWHAZ, APLNR, PDAP1, CST3, FHL2, S1PR3, TBXT, HASPIN, COMMD1, PATL2, RAB25, FOXD4L3, GLI1, SHB, CDC50B,
CLU, TP73, ZNF445, SGTB, SLC4A7, SPP1, KNL1, CACNA2D3, SMC1A, STON2, NEUROG2, PLK2, NR0B1, THBS1, CAV1, TTBK2, PCDH1, JUP, ARX, ZIC1, SMAD7, INSL6, ARFGEF2, ZNF606, ANXA2P2,
ADAMTS1, GSN, SNW1, C1QTNF12, TNFAIP6, NDRG1, FRRS1L, TAGLN, SHISA2, SOX6, CBL, SIX6, POU5F1B, RASSF3, AKAP9, TOX, MT2A, KLF7, PRSS8, H3C14, SLC45A3, ZNF503, PDLIM7, FZD10, IQCJ-SCHIP1,
ULBP3, SKAP2, STX3, IRF8, SLC2A3, NPTX2, ZNF24, HEATR6, NCAM1, RDX, UEVLD, IGSF11, GJC1, CXADR, PLCE1, GNG3, ZKSCAN1, HSPB2, PCOLCE, LMO7, FERMT3, ME3, PTH1R, KRT19, BMPR1A,
PMEPA1, BPTF, NANOGP1, VAPB, MASP1, DCAF12L2, CEBPD, TXNIP, TRMT1, FANCI, CARD10, MAB21L2, TAF2, ZNF354C, ACOT9, PCDHA6, RFLNB, NOCT, TRIL, IRS1, CDK18, HOXA1, MTM1, SYT7, ZIC5,
SLC8A3, MEIS2, MCPH1, MS4A4A, MYL6, SNAI1, CASZ1, SLC7A3, VCL, ARHGAP8, ARAP3, METAP2, SLC9B1, ASS1, ZDHHC20, CNOT4, MTERF1, CKLF, TESK2, WWOX, KYNU, SLC25A30, SPTA1, PLCXD1, IST1,
F3, PCDHA4, IRF2BPL, ASXL3, PLA2G15, PDE5A, FEZF1, FGF5, BRD1, FZD8, HNRNPA1L3, FUT9, CSRNP1, IGFBP3, GPM6A, SFN, CRB3, CDH22, FUS, VEGFC, CTCF, NECTIN3, PCDHA3, KLF6, FOXH1,
RASAL2, CA2, KLF2, DTL, MYH9, EFNA3, METRNL, TSPAN17, SLC10A7, BMP2K, SFRP1, PAPOLG, ANO1, HLA-DQB1, KLF5, CEP112, SLC16A3, PNPT1, EPHA2, FBXL7, PHLDA2, CCR1, TUT4, ITGA8, CCT4,
MMP16, ITGB5, CRK, LRRC34, GPC2, CBLN1, BTLA, EBF3, COL12A1, DCX, MAP6, OSTF1, NICN1, HYPK, CEP170B, SYNPO2L, AGPAT2, LATS2, NANOG, NFATC3, GOLGA1, SLIT1, RSAD1, CLVS1, AHNAK2,
RPL11, PCDHB11, FAM184B, TNRC6A, PAWR, FADS6, GREM2, KIF20B, NDUFB1, SERINC5, SMPDL3A, RAB36, GOLIM4, TTC32, MBD2, MTUS1, TNFAIP3, MTA3, GTSF1L, PEG10, ATP10D, CDK17, HES1, CPE, ETV1,
UBE2I, SH3BGR, LUZP1, TRIM2, PRKAA2, PTPN3, ECPAS, CDKN2A, LRRFIP1, NFKBIZ, AKR1B15, INTS2, GSTM5, ARHGEF16, BAMBI, CREB3L2, CD9, PVT1, CNTRL, MGST1, STEAP1B, VRK2, PATJ, SHMT1, DBX1,
EML5, GJB5, TUBB6, AFF2, RNF170, ANKRD11, RAB6B, PLOD2, BSCL2, SLC4A11, LLGL2, SYNM, NEUROG1, TNFRSF12A, ZFP2, DUSP5, ALYREF, TTF1, EFNB1, RHPN2, SULF1, TMPRSS5, LINC01089, SMC4, MCTP2,
MYL3, EGR2, MB21D2, RAPGEF6, LHX1, DUSP6, RBM39, LORICRIN, ZNF286B, EDN1, DNAJB6, H3C15, SRSF11, STK26, CDH8, STAP2, FRY, CHD4, SUZ12, EDIL3, ACTC1, ATP10A, TP53INP2, ADGRG1, BMERB1,
TMSB10, DUSP10, FOSL2, RAB39A, RNASE4, TMEM17, CA14, KIAA1217, ESRRB, GDAP1, SMAD6, STAU2, LIG3, RCAN2, CNTNAP2, SEPTIN8, ALDH1A1, INTU, RAI1, PTCH2, ZFP62, SLC35D1, SLC27A3, TDH, TTC14,
CMPK2, NCAPG, EVI5, TAL2, MME, WDR19, ZNF511, PAPOLA, FOXA2, THUMPD3-AS1, SLC7A7, VSTM2A, ETAA1, ANKRD45, POU3F4, BET1L, TEX19, MPZL2, USP8, MBP, VAV3, DCUN1D2, AHRR, RBMS3, TLCD2,
SFI1, PRKAR2A, WASL, FIGNL1, EIF5, TAF15, RFX4, CALR3, IRAK2, ACTN3, PPP4R3B, TM9SF1, GNAS, CEMIP2, KRT18, RESF1, NUP153, FAM177A1, DDAH1, DCLK1, H2BC4, KRT7, PAFAH1B1, TMEM51, SERTAD1,
NEUROD4, TERF2IP, TCEA3, PCDHA5, CREBBP, SRRM4, UNC45B, ANGPT1, HERC3, B4GALT4, ZFHX4, SRR, CALML4, FN1, CDH7, NDNF, SLC43A2, FAT4, PKDCC, RNPC3, BRINP3, ILDR2, NUPR1, GSX1, CLDN4,
CLIP4, ZNF629, SKIL, SMARCA2, CKB, SBF2, MYL9, HS3ST3A1, FLNB, SLC39A4, STOX2, PXYLP1, REST, MYO10, TWIST1, SLITRK4, CIB2, TFE3, ZC3H11A, ADD2, TRPS1, PIH1D2, AHNAK, PDGFRA, TEK,
RAB40B, KIAA0586, MAP3K3, ZNF711, ITGA3, CPEB2, UGT8, KLHL29, LMO4, ERRFI1, MBNL2, DNASE2, MAP7D2, NEAT1, PCDHB8, LYPD6B, ITPR2, UPP1, ATP6V0E1, PRICKLE1, EEF1D, STBD1, KCNA1, NPR3, ADAMTS20,
IQSEC2, CA10, PPP2R5E, BRAF, PHOX2A, SH3BP4, HNRNPA1L2, CKMT1A, NRARP, MEF2C, JAZF1, PDE4DIP, CXCL12, NAV2, CAVIN1, SERPINB6, MGA, PHF21B, NKX2-2, SLC32A1, FAM181A, DMC1, SLC39A8, BMPR1B, CCN4,
TPCN1, TM9SF3, PCDH19, RAMP2, WNT8B, ENPP3, ZNF184, AGTR1, CLCC1, PDLIM4, PLA2G7, KIF26B, NASP, CNN2, JAK1, RASL11B, ANXA1, CLDN3, PLPPR1, ELP1, PIEZO1, CRIP1, MSX1, BMP4, PLEKHF2,
LRRN3, TSC22D3, MTCL3, FLNA, GALNT2, TTC8, PVR, GON4L, INPP5F, FGF19, ANXA3, PALM2AKAP2, TAGLN2, TAPBP, ARHGEF9, ZNF287, ORAI1, FAM149A, CLDN10, ANXA2, MYMX, ANXA11, SLIT2, SORBS2, NTRK2,
TRA2B, UCP2, ECSCR, NRCAM, THTPA, LAPTM5, NR4A1, RUNX1T1, CENPE, TUBB2B, IFITM2, LETM2, PCDHB12, BRIX1, RTN4, HLA-DQA1, LRTM1, RANBP17, LPAR6, MOXD1, KCNQ2, FBXO15, B3GNT7, NFKBIA, MYLK,
PAX3, IFITM1, CEP68, GJB4, ZNF207, COLGALT1, RAP2C, GALR2, RNF128, FOXG1, METTL22, CTNND1, SLITRK6, DGKA, ARHGAP29, PAX7, USP11, NPNT, RERG, VGLL3, PCDHA2, CBR3, ARRDC3, PTH2R, POU3F3,
HMCN1, SIX1, COL8A1, RET, SIRT5, RPS17, RNF227, HSD17B11, SSBP2, CSNK2A2, LRP6, IRX2, CUL4B, SPINT2, TUBA4A, DSTN, EFCAB12, PHYHIPL, ASB12, SNRNP70, SLC75A1, DUSP18, LTB, SCG3, PNPLA3,
LHX5, DNAAF19, IFT70B, PCM1, PUS10, CUL5, NF1, LDB2, HIVEP2, MPP3, ELL2, REEP5, ADAM19, NIPBL, NIM1K, EIF3A, CITED4, ADRB3, ZFP42, HS3ST3B1, HSPA4, CCDC158, RSPRY1, PCYT1B, LAMA5,
PURG, VASN, TIMP2, LY75-CD302, GID4, FRG1, MTHFS, FHDC1, PEG3, OLFML1, KLC3, NRP2, CD1D, CACNA1G, PEX13, ARHGEF7, TNFSF11, HES5, GPC3, GDF3, ANXA6, ZBTB43, MAP7, ARID3B, ALOX15,
EGR3, IFT70A, BMP7, TCAF1, SNHG7, CALD1, KCNF1, COL18A1, ARL5B, PLCXD3, BACH1, LXN, PIM1, TOX3, TIPARP, GLIPR2, GDF10, FILIP1L, POU4F1, RLN2, SYK, PCDH7, PENK, FOXD4L1, FANCA,
WDR1, ANKHD1-EIF4EBP3, SOWAHB, SIRPA, GLB1L2, ERAS, CATSPERZ, FABP3, SCAF11, GADD45GIP1, MIR17HG, WDR33, CKAP4, BMP6, LARP1B, CBFA2T3, TAGLN3, INF2, DUSP26, NFXL1, ANXA4, DPPA5, CENPF, MEGF9, ST8SIA1,
PLP1, XRN1, BTG2, IQGAP2, EHD4, COL11A1, CALCR, TOMM40L, KCNK9, CCNB1IP1, GSTM1, FOXD4, ZMYND8, POU3F1, LIFR, RALGAPA1, RNF225, RALYL, PCSK2, FGFBP1, NKD1, LGR5, BCAM, EPPK1, H1-2,
TPM1, PITX2, ID2, GSTT2B, SERPINH1, AP3M2, POU3F2, MAP9, RWDD3, CACNA2D1, ZCCHC14, EPS8, JUNB, PLEKHA1, H2BC5, SCAPER, FOLR1, MAST4, RBIS, DPPA4, ARL2BP, ABCD2, ZFAND4, MKRN4P, RAB40AL,
TNC, ZNF664, IGDCC3, SMC2, QTRT2, DTX1, SPEG, LEFTY1, RHPN2P1, SDC4, VPS54, ARL4C, FZD5, GASK1B, SCARA3, TSPAN18, IRX1, ACAA2, TNFRSF21, DMRTA2, DDX3Y, CREB3L4, DPP10, TAOK1, HEATR5B,
KDF1, RIC3, PLP2, TMLHE, ULBP1, CYP26A1, SRP72, HDGFL3, ADCY1, WDR17, SPAG5, PANK3, PPARD, LIMS1, IL18, ELOVL2, FABP7, PTER, DDX19A, SYDE1, SLC7A6OS, SERPINI1, NPL, SHH, SERTAD4,
S100A11, SEMA5B, PTPRM, RAB40A, AJUBA, MLLT3, SRRM2, EMID1, DDHD2, CYFIP2, FLRT1, DSG2, ZFP3, ME1, P3H2, SIM1, PDZRN3, MAOB, TMEM218, PRKAR1B, OTUD1, CDKN1A, ZNF185, PTK2B, RIC1,
PTCH1, ACTR1B, LPP, FKTN, TNKS, NR2E1, MIRLET7D, ATR, MEF2A, HP1BP3, CSRP1, PCDH8, SAMD5, RTN4RL2, CA4, G0S2, PCDHAC2, LHX2, HES3, LPAR4, CRYAB, CCDC89, PCDHA13, ALCAM, FANCL,
HLA-DQB2, RAB22A

Study: GSE9760
